Organism: Homo sapiens
Source: Harmonizome dataset CM4AI KOLF21J CRISPRi Gene Perturbation Atlas
Set type: gene perturbation
Association: gene-gene perturbation associations by differential expression of gene A following perturbation of gene B
Measurement: gene expression by RNA-seq

Increased expression (252):
LY86, SIRPB2, ZBTB42, CLEC19A, OR10A2, ACCS, LMO1, UCP1, DSG3, LYVE1, TNFSF18, SLC23A3, NOD2, RIMBP3, CD93, LILRA6, LRRD1, SLC5A1, GPR52, HEATR9, SPINK4, DGAT2L6, HGD, HES4, PNMA5,
TRIM77, GCKR, ARSI, FAM181B, TNFSF4, NWD1, NR4A3, SGCG, FGF4, FAM161B, WAS, NRSN1, MEIG1, FXYD2, HLA-DPA1, LGALS9, TPSD1, ABCG5, TNFRSF9, PTGER1, ARPP21, KCNE4, DPPA3, FOXJ1, WNT8B,
HBZ, CRYGS, ATOX1, OR9H1, SEPTIN14, GNGT2, ARX, ADGRG3, MGAT4D, HTRA4, TAF9B, TBC1D3L, CSGALNACT1, TMEM40, GDF7, MYL11, BNIP5, CIROZ, ZC3H11C, SPDYE8, ANKRD42-DT, CPHXL, CFAP107, GSTT4, JHY,
DIPK1C, WDR97, JAML, PLEK2, SAA2, UTS2, CLDN5, CCDC17, PCDHB11, TLE6, FPR3, HBA2, SLC22A11, KLHL35, NDRG1, SIX3, SLC6A18, TMEM236, TMEM233, PGLYRP2, CCR9, SPDYC, C1QL3, SLC45A2, ADGRG1,
OVOL3, HLA-DRA, ZIC1, LRIT3, OR2AT4, ABCC3, SCGB1A1, EFCAB3, C6orf163, S100A14, CXCR3, ANKRD61, WFDC6, WFDC9, BAIAP2L2, CLEC4C, DRD3, DRD4, NXNL1, OR56A4, GBA3, PYHIN1, DUSP26, SPTBN5, GAL3ST2,
FNDC8, RSAD2, IGFBP7, TCEA3, SPATA4, OR56A3, PCDHGA4, VWA3A, DSC1, MSMP, KLHDC1, ESPNL, HPGDS, ADAM12, CNR2, TTC29, DRC1, ZNF837, MB, FCER1G, SEZ6L, MYLK2, TIPE2, KLK12, PCDHA13,
KLK6, SPATA9, UTS2B, ITGA11, CRYBA1, CTSS, CA5A, QRFP, GSDMA, ANKRD62, IL12A, ZBED6, STMND1, ASCL1, NLRP9, ANGPTL5, PF4V1, DEFB134, IFNK, PSMA8, AGBL4, GPR179, NEUROD2, ANKRD30B, DCST1,
TSSK1B, ZC2HC1B, RUFY4, NTSR1, APOA5, ZC3H11B, SPINT4, CHAT, KLHL12, CDC42EP1, LASP1, AGTRAP, RPS6KA5, CTDSPL, NCOR1, TMEM64, ANXA6, JOSD2, UAP1L1, STXBP6, ZNF141, MRPS10, ABCG4, ERVK3-1, RAB19,
GPSM1, YEATS4, ORC6, TFDP2, ANKRD49, THOC5, CIAO1, NUP43, ATG4C, MGAT4B, RNF10, CCDC15, BSN, JARID2, CLPTM1, AXL, VPS26B, TARBP2, GAA, MRPS33, PLAC9, PRKCE, WDR6, LARP6, ZNF35,
SFMBT2, METRNL, ZNF710, RTL8A, RPL41, YWHAH, PDGFRB, FES, BTBD17, HIGD1B, PCSK4, CILP2, TMEM200C, TRIM47, C12orf42, KLHL42, ABCB6, DENND1B, NVL, TMEM109, NOL4L, CHRM3, ZNF786, ANKDD1A, ANK1,
UQCC4, POLR1C

Decreased expression (116):
- SLC7A10 (solute carrier family 7 member 10)
- HSD17B2 (hydroxysteroid 17-beta dehydrogenase 2)
- ZNF619 (zinc finger protein 619)
- MAP4K2 (mitogen-activated protein kinase kinase kinase kinase 2)
- LIN7A (lin-7 cell polarity scaffold A)
- CRISPLD2 (cysteine rich secretory protein LCCL domain containing 2)
- SMC4 (structural maintenance of chromosomes 4)
- SCRN3 (secernin 3)
- B3GNT4 (UDP-GlcNAc:betaGal beta-1,3-N-acetylglucosaminyltransferase 4)
- MICAL2 (microtubule associated monooxygenase, calponin and LIM domain containing 2)
- PPOX (protoporphyrinogen oxidase)
- REDIC1 (regulator of DNA class I crossover intermediates 1)
- CEND1 (cell cycle exit and neuronal differentiation 1)
- BTN3A3 (butyrophilin subfamily 3 member A3)
- SLC5A4 (solute carrier family 5 member 4)
- MAOA (monoamine oxidase A)
- RPGR (retinitis pigmentosa GTPase regulator)
- ZNF646 (zinc finger protein 646)
- ASPN (asporin)
- SYNDIG1 (synapse differentiation inducing 1)
- MAP6D1 (MAP6 domain containing 1)
- DOK1 (docking protein 1)
- MEGF10-DT (MEGF10 divergent transcript)
- NAALADL1 (N-acetylated alpha-linked acidic dipeptidase like 1)
- ZBTB16 (zinc finger and BTB domain containing 16)
- PRB3 (proline rich protein BstNI subfamily 3)
- NBPF20 (NBPF member 20)
- NOXO1 (NADPH oxidase organizer 1)
- TCF7L2 (transcription factor 7 like 2)
- AKR1C1 (aldo-keto reductase family 1 member C1)
- F7 (coagulation factor VII)
- KCNIP3 (potassium voltage-gated channel interacting protein 3)
- SVEP1 (sushi, von Willebrand factor type A, EGF and pentraxin domain containing 1)
- VAV3 (vav guanine nucleotide exchange factor 3)
- ERVFRD-1 (endogenous retrovirus group FRD member 1, envelope)
- SP140 (SP140 nuclear body protein)
- NPIPA6 (nuclear pore complex interacting protein family, member A6)
- ITPRID1 (ITPR interacting domain containing 1)
- EDN1 (endothelin 1)
- SLC2A7 (solute carrier family 2 member 7)
- APOBEC3G (apolipoprotein B mRNA editing enzyme catalytic subunit 3G)
- PROX1 (prospero homeobox 1)
- GADD45B (growth arrest and DNA damage inducible beta)
- PPM1M (protein phosphatase, Mg2+/Mn2+ dependent 1M)
- MEIS2 (Meis homeobox 2)
- OVOL1 (ovo like transcriptional repressor 1)
- AMN (amnion associated transmembrane protein)
- HELZ2 (helicase with zinc finger 2)
- GLRA1 (glycine receptor alpha 1)
- VWC2 (von Willebrand factor C domain containing 2)
- AOC3 (amine oxidase copper containing 3)
- PRAM1 (PML-RARA regulated adaptor molecule 1)
- HCLS1 (hematopoietic cell-specific Lyn substrate 1)
- RRH (retinal pigment epithelium-derived rhodopsin homolog)
- PAG1 (phosphoprotein membrane anchor with glycosphingolipid microdomains 1)
- FBP1 (fructose-bisphosphatase 1)
- ZNF628 (zinc finger protein 628)
- KCNK2 (potassium two pore domain channel subfamily K member 2)
- IGFBP5 (insulin like growth factor binding protein 5)
- PLD2 (phospholipase D2)
- ANXA3 (annexin A3)
- HAS3 (hyaluronan synthase 3)
- DIP2A (DIP2 acetate--CoA ligase A)
- C21orf91 (chromosome 21 open reading frame 91)
- EZR (ezrin)
- C3orf62 (chromosome 3 open reading frame 62)
- MTHFD2L (methylenetetrahydrofolate dehydrogenase (NADP+ dependent) 2 like)
- SLC26A2 (solute carrier family 26 member 2)
- FAM171A1 (family with sequence similarity 171 member A1)
- ZNF644 (zinc finger protein 644)
- OLFML2B (olfactomedin like 2B)
- DDIT4L (DNA damage inducible transcript 4 like)
- TMEM14C (transmembrane protein 14C)
- NDUFB5 (NADH:ubiquinone oxidoreductase subunit B5)
- BCL2L2 (BCL2 like 2)
- OTUD6B (OTU deubiquitinase 6B)
- SLC7A6 (solute carrier family 7 member 6)
- CCP110 (centriolar coiled-coil protein 110)
- EIF3C (eukaryotic translation initiation factor 3 subunit C)
- PIK3C3 (phosphatidylinositol 3-kinase catalytic subunit type 3)
- LTBP3 (latent transforming growth factor beta binding protein 3)
- HECTD2 (HECT domain E3 ubiquitin protein ligase 2)
- ENTPD4 (ectonucleoside triphosphate diphosphohydrolase 4)
- SRGAP2 (SLIT-ROBO Rho GTPase activating protein 2)
- OGN (osteoglycin)
- TLE3 (TLE family member 3, transcriptional corepressor)
- NSF (N-ethylmaleimide sensitive factor, vesicle fusing ATPase)
- MAN1A2 (mannosidase alpha class 1A member 2)
- PIK3CB (phosphatidylinositol-4,5-bisphosphate 3-kinase catalytic subunit beta)
- BIN1 (bridging integrator 1)
- SLCO1B1 (solute carrier organic anion transporter family member 1B1)
- GPR143 (G protein-coupled receptor 143)
- PCBP1 (poly(rC) binding protein 1)
- CSTPP1 (centriolar satellite-associated tubulin polyglutamylase complex regulator 1)
- FZR1 (fizzy and cell division cycle 20 related 1)
- MAGT1 (magnesium transporter 1)
- ARFGAP2 (ARF GTPase activating protein 2)
- BEST4 (bestrophin 4)
- ZNF77 (zinc finger protein 77)
- CAB39L (calcium binding protein 39 like)
- ZNF408 (zinc finger protein 408)
- ZSCAN31 (zinc finger and SCAN domain containing 31)
- ARSL (arylsulfatase L)
- LPIN3 (lipin 3)
- FAM107A (family with sequence similarity 107 member A)
- FBXO24 (F-box protein 24)
- PERP (p53 apoptosis effector related to PMP22)
- SRGAP2C (SLIT-ROBO Rho GTPase activating protein 2C)
- TCEAL7 (transcription elongation factor A like 7)
- FLNC (filamin C)
- MYLK3 (myosin light chain kinase 3)
- PCCA (propionyl-CoA carboxylase subunit alpha)
- SPAG1 (sperm associated antigen 1)
- COX20 (cytochrome c oxidase assembly factor COX20)
- FLOT1 (flotillin 1)
- PGBD5 (piggyBac transposable element derived 5)

Set: PPL
periplakin. The protein encoded by this gene is a component of desmosomes and of the epidermal cornified envelope in keratinocytes. The N-terminal domain of this protein interacts with the plasma membrane and its C-terminus interacts with intermediate filaments. Through its rod domain, this protein forms complexes with envoplakin. This protein may serve as a link between the cornified envelope and desmosomes as well as intermediate filaments. AKT1/PKB, a protein kinase mediating a variety of cell growth and survival signaling processes, is reported to interact with this protein, suggesting a possible role for this protein as a localization signal in AKT1-mediated signaling. [provided by RefSeq, Jul 2008] (NCBI Entrez Gene Database, 5493)
